# CPC011 A549 6H-(+)-3-hydroxy-n-methylmorphinan d-tartrate-10.0

Organism: Homo sapiens
Source: Enrichr library LINCS L1000 Chem Pert
Set type: genes differentially expressed after treatment with a drug or compound
Resource: https://clue.io/

Up-regulated or higher (85):
MGRN1, PKLR, HLA-DRA, ITGA8, CNOT3, IFT81, NPAS1, HUNK, ALMS1, PPFIBP2, EHBP1, HMOX1, NOX1, TCF3, HUS1, CAPN10, KLK13, CDKL3, COPS7B, ARHGAP26, NPAS2, B9D2, NOX4, IFT74, ATF1,
HERPUD1, KDM3A, PRNP, CDC14B, DNM1L, CMAS, CXXC1, CYSLTR2, HOXB8, ARHGAP28, TCF12, SLC27A3, ALG6, TMEM230, IL22RA1, ARPC2, CCNE2, NTRK2, LHX1, ASAP2, DTX2, SLC26A1, GAPDH, L1CAM, ANKRA2,
NPRL3, PPIA, NR3C1, AFF1, NOTCH1, BTD, ID3, PRKD3, HSPA1L, OPRM1, APMAP, KLHL9, ASXL2, SMC3, LRPAP1, CTRB2, NFATC4, TAF6, NR4A3, TCFL5, FAM30A, AP1M2, CALU, SYNRG, SOS2,
DNASE1L1, IPO7, TGFBR2, YIPF1, ID4, NPHP4, BEX4, TMEM8B, BNIP3, XK

Down-regulated or lower (39):
- IL6ST (interleukin 6 cytokine family signal transducer)
- RSU1 (Ras suppressor protein 1)
- RAE1 (ribonucleic acid export 1)
- GABRR2 (gamma-aminobutyric acid type A receptor subunit rho2)
- ZNF821 (zinc finger protein 821)
- MBNL1 (muscleblind like splicing regulator 1)
- CLASP2 (cytoplasmic linker associated protein 2)
- MLLT11 (MLLT11 transcription factor 7 cofactor)
- IGF2R (insulin like growth factor 2 receptor)
- CHD3 (chromodomain helicase DNA binding protein 3)
- ANKRD36BP2 (ankyrin repeat domain 36B pseudogene 2)
- ETHE1 (ETHE1 persulfide dioxygenase)
- ZNF83 (zinc finger protein 83)
- DEPDC5 (DEP domain containing 5, GATOR1 subcomplex subunit)
- BLOC1S1 (biogenesis of lysosomal organelles complex 1 subunit 1)
- NIPSNAP1 (nipsnap homolog 1)
- ZNF862 (zinc finger protein 862)
- HESX1 (HESX homeobox 1)
- DNAH3 (dynein axonemal heavy chain 3)
- ATRAID (all-trans retinoic acid induced differentiation factor)
- FUBP1 (far upstream element binding protein 1)
- CIB2 (calcium and integrin binding family member 2)
- FAM234B (family with sequence similarity 234 member B)
- CDK5R1 (cyclin dependent kinase 5 regulatory subunit 1)
- NUP93 (nucleoporin 93)
- FRS2 (fibroblast growth factor receptor substrate 2)
- ELP4 (elongator acetyltransferase complex subunit 4)
- EIF1AX (eukaryotic translation initiation factor 1A X-linked)
- BABAM2 (BRISC and BRCA1 A complex member 2)
- IFNA2 (interferon alpha 2)
- FRZB (frizzled related protein)
- C2 (complement C2)
- FMO2 (flavin containing dimethylaniline monoxygenase 2)
- GHITM (growth hormone inducible transmembrane protein)
- MAN2B1 (mannosidase alpha class 2B member 1)
- EVA1B (eva-1 homolog B)
- CEP83 (centrosomal protein 83)
- FN1 (fibronectin 1)
- ATF7IP (activating transcription factor 7 interacting protein)
